Doxifluridine
Homo sapiens, Enrichr library LINCS L1000 Chem Pert Consensus Sigs

Set type: genes differentially expressed after treatment with a drug or compound
Resource: https://maayanlab.cloud/sigcom-lincs/#/Download

Up-regulated or higher (247):
ANXA3, TKT, FBLN5, GFPT2, NUMA1, UNG, DPT, S100A9, GRAMD1B, AZGP1, MDFIC, LCP1, IL6, DBI, CLGN, CD74, PNPLA2, BCL11B, FAM3C, KRT7, CRISP3, SC5D, DHCR24, GBP2, RUNX1,
STUB1, ALDH3A2, LSP1, CHL1, PDCD6, SUN1, ACSL1, HES1, MYBL2, INSM1, TENM4, HLF, SVIL, TNIP1, NR1D2, UQCRFS1, IFRD2, SLC4A4, FBN1, CCL8, DEFB1, SPON1, PIN1, STC1, SMPDL3A,
SOX11, PIK3R1, POSTN, OLR1, GPX3, MSL1, PLAAT4, RBM34, ADH1B, RBP4, KCNJ16, GAS1, TM7SF2, SCEL, ARHGEF3, TMEM230, CHI3L1, YME1L1, TCN1, CD2, PIEZO1, SCD, ACO1, MCM6, BHLHE41,
FAP, CUL1, KRT19, G0S2, IDH1, MXRA5, TNFAIP2, CXADR, SLC16A7, SLC1A3, ETV5, VLDLR, CYB561, FHOD3, GPNMB, S100A7, HEBP2, ATP1A1, TIAM1, FASN, LSM8, ASNS, GNB2, SRSF6, CCL2,
AOX1, SLIT2, PLIN1, TPSB2, RNF130, VCAN, NRCAM, CILP, C1R, TPSAB1, HOOK2, RAB5IF, TUFT1, PPP1R14B, LEPR, CXCL1, MKKS, LTF, HLA-DPB1, TNC, NPY, CXCL11, HDDC2, FBXL5, LUM,
KCNN4, ANOS1, SMARCA2, RTN3, PDZD2, COMP, CCN5, RFC2, CTBP1, LOX, RARRES1, CAPN1, PFKL, SLC25A1, SOX9, DEGS1, BMI1, KLK11, PER3, FMO2, NOX4, PXDN, NOP56, CXCL10, LCN2,
PARD3, RASA1, MGAT4B, MYB, MAMLD1, CANX, TSPO, PPL, ATXN7L3B, CCNB1IP1, IKZF1, MRPS2, WDR37, CD82, S100A12, CXCL9, SLPI, GPI, BCLAF1, GALNT14, ADIPOQ, PAFAH1B1, UBE2M, PCNA, LPAR2,
PDZK1IP1, NKX3-1, GGPS1, HLTF, CSGALNACT1, TRIB2, MCUB, DNTT, TRPV6, TRAF3IP2, CD52, NVL, ALDH4A1, PPFIA4, SPTLC1, RARRES2, RHOBTB3, PRMT1, DEFA4, TMX4, MFAP4, SRP72, REG1A, FABP7, FYB1,
SPP1, CPB1, RNF167, NELL2, GRWD1, AKR1B1, MAPKAPK5, AACS, NUPR1, DHCR7, ARID5B, PRKAR2B, LRRC15, NXN, NAMPT, ALDH3B2, FBLN1, PILRB, BEX1, SUSD4, HP, PTX3, CREB1, KDELR1, PGD,
LIF, POLR2J, SOD2, PAN2, ADI1, MRPS12, TNFSF10, CEACAM8, SORD, CAMP, HMOX1, INHBA, RERE, CITED2, DLD, HDHD3, PCYOX1, AK4, S100A8, NR3C1, TRMT5, PTGES

Down-regulated or lower (245):
TMT1A, CNDP2, DAAM1, MFAP2, KCNJ2, ADIRF, LITAF, RAB32, ETNK1, C2CD5, HSPH1, CPT1A, LPAR1, APOLD1, ANO1, CX3CR1, MCAM, CLTB, SPATA2L, PLEKHA1, PLEKHA5, DDX21, VWF, SLC12A2, MPZL2,
DLK1, ITM2C, LRRFIP1, CCL21, ACSL5, ISG20, IGFBP6, MELK, SERPINA6, FILIP1L, CLCA1, ADGRG2, HOMER1, GPER1, PKP2, TPD52, SMYD3, PGAM1, NRGN, ETNPPL, GPM6B, TIPARP, S100B, TUBB2B, GREB1,
HLA-DOB, ZG16, NT5E, TFF3, MSX1, KIAA0930, MYO1D, KRT23, SCRG1, ALDH1A2, ENPP4, A2M, SEC14L1, ZNF165, LDB3, FCGBP, RAB29, ABCB1, ADAT1, DNAJB2, HPGD, TBXA2R, CXCL14, FKBP1B, CHST15,
CDH5, CD93, DIPK1A, TPM2, SULT1A1, RGS5, DAD1, KCNE4, ARMCX3, SLC2A1, EEF1A2, SWAP70, HEPH, TGFBI, SCGB2A1, GUCY1A1, PIR, AVPI1, ERAP1, ZNF395, GJA4, F13A1, KLF6, DUSP3, INTS13,
FHOD1, ACOT7, KLRK1, PGR, AKR7A2, ARPC2, SIRT3, AQP3, RASSF2, SEC62, CDC20, PDGFD, ZNF721, MAGED2, S1PR1, SRGN, PF4, FRZB, NDE1, TMEM140, PPIB, SCG5, CLIC5, NTRK2, NUSAP1,
NUDT9, SLC26A3, EFHD1, CDH1, SCGB1D2, MFAP3L, CARD10, ALCAM, BANK1, FAXDC2, MYLK, CKS2, METRN, SPINK1, PON2, FABP1, SERPINA1, KRAS, SELENOP, FZD2, ID1, MAP2K6, AGO2, SALL1, CASP7,
PCCA, ARNT2, HMBOX1, ALDH5A1, TRPS1, SAT1, HSPA8, ABHD3, PDE2A, SPAG9, ID3, SAP30, ECI2, RGS2, MMRN1, IFI6, SPINK4, USP6NL, TRIM8, DNM1L, IFIT1, EVA1B, RNASE1, REL, KRT18,
RFTN1, CYTL1, MATN2, MTUS1, COL9A3, CDC42EP3, IFI27, IGFBP2, MYBPC1, JCHAIN, DKK1, VAMP1, APOB, DRC9, CRABP2, MYBL1, RELB, MX1, EYA1, TAC1, PTGDS, COL2A1, NES, ADGRG6, CHN1,
ZBTB16, NR2F2, COL21A1, ARMCX6, RGCC, IGF2BP3, SH3BGRL, DCLK1, COL4A5, ICAM2, HEY1, PMP2, RAMP1, RAB40B, DAXX, KRT81, JADE3, POGLUT2, LGALS4, STK17A, GDF15, CRABP1, GPRC5A, BEX3, SERPINB9,
PELI1, TUBB2A, CBX1, TYROBP, MUC2, AREG, RAPGEF5, LGALS1, PPP1R13B, FBN2, PLCE1, PPBP, GPA33, NEDD9, KIF14, F2RL1, HSPA2, ISG15, GRIA2, PLEKHM1
